Clotrimazole-52 mg/kg in Corn Oil-Rat-Liver-1d
Rattus norvegicus, Enrichr library DrugMatrix

Set type: genes differentially expressed in rat or human cells and tissues after a compound
Resource: https://ntp.niehs.nih.gov/drugmatrix/

Up-regulated or higher (320):
A2m, Abcb11, Acox2, Acta2, Acy1, Acyp1, Adh1c, Adss2, Afg3l2, Auh, Aif1, Akr1a1, Akr1c3, Akr7a3, Alad, Anapc5, Anp32e, Aox1, Ap2m1, Arhgap11a, Asic3, Atp5mc1, Atp5mc2, Atp5pb, Atp5po,
Atp6ap2, Atp6v1a, Babam1, Bcap31, Bkgd, Bola1, Bzw1, C1qbp, C1qc, C5h1orf210, Ca3, Calm2, Calm3, Ccdc47, Ccl6, Ccna2, Cd14, Cd74, Cdca8, Cdh1, Cdk1, Cdkn2c, Cdkn3, Cdv3l1, Cenpt,
Cept1, Cfl1, Churc1, Cisd1, Ckap5, Comt, Copb2, Cops4, Cox5a, Cp, Cr1l, Creg1, Cxcl9, Cxhxorf38, Cyb5a, Cycs, Cyp1a2, Cyp2c11, Cyp2c6, Cyp2f4, Cyp3a18, Cyp3a23-3a1, Dab2ip, Dctpp1, Dcxr,
Ddc, Ddx6, Diaph1, Dlat, Dlgap5, Dnajc9, Dram2, Dynll1, Eef2, Egfr, Eif2s1, Eif2s2, Emc3, Ephx1, Erp29, Esd, Ethe1, Fads1, Fahd2a, Ftcd, Furin, G0s2, Gamt, Gbe1, Gclc,
Gclm, Gda, Gdi2, Grpel1, Gspt1, Gsta2, Gstm1, Gstt3, Guk1, H2ax, Haao, Hadh, Haus4, Haus7, Havcr1, Hikeshi, Hmgb2, Hmgcs1, Hmgn1, Hmgn3, Hnrnpk, Hnrnpm, Hprt1, Hrg, Hspa8,
Hspb8, Hspe1, Ibsp, Idi1, Immt, Inmt, Insig2, Irak1, Irf1, Itih4, Itpa, Jade1, Kifc1, Pnp, Ldha, Lgals8, Lman1, LOC100910973, LOC120101643, LOC685548, LOC690257, LOC690768, Lrpprc, Lsm5, Lsr,
Macroh2a1, Mbl1, Mdh2, Me1, Mif, Mki67, Mpnd, Mpst, Mrfap1, Mrpl17, Mrpl18, Mrpl41, Mrps30, Mrps35, Mrps7, Myh9, Ncln, Ndufa3, Ndufa5, Nedd4, Nfatc4, Ninj1, Nipsnap3a, Nme2, Nob1,
Nqo1, Orm1, Osbpl9, Osgin1, Pacc1, Papolb, Pbld1, Pcbp1, Pdcd6ip, Pfdn1, Pgam1, Pgap6, Pgcka1, Pgk1, Pgrmc1, Plau, Plin3, Pnrc2, Polr2g, Pon2, Ppa1, Ppie, Prc1, Prdx1, Psma1,
Psma2, Psma4, Psma5, Psma6, Psmb10, Psmb3, Psmb7, Psmb9, Psmc1, Psmc2, Psmc4, Psmc5, Psmd2, Psmd3, Psmd4, Psmd6, Psmd9, Psme1, Psme2, Psme4, Ptcd3, Rack1, Rad23b, Ran, Rbbp7,
Rbp1, Reep6, Rexo2, RGD1564906, RGD1565157, RGD1565889, Rnf130, Rpl10a, Rpl12, Rpl18, Rpl23, Rpl39, Rps10, Rps19, Rps20, Rpsa, Rrm1, Rsl1d1, RT1-Da, Sc5d, Sdf4, Sdhd, Sec11a, Sec11c, Selenbp1,
Sephs2, Serpina10, Shfl, Shmt2, Slc22a1, Slc22a18, Slc25a3, Slc25a33, Slc39a4, Slc3a2, Smad5, Snrpb, Snrpel1, Snx3, Sod1, Sod2, Spc24, Spc25, Spcs3, Sptbn1, St3gal6, Stap2, Stat1, Stbd1, Stmn1,
Stt3b, Tacr1, Tarbp2, Tardbp, Tbce, Tcp1, Tfam, Timm13, Timm23, Timm8a1, Tln2, Tmed9, Tmem14c, Tmem205, Tmem218, Tmem97, Tmpo, Tmt1a, Trappc1, Trappc13, Trim28, Tuba1b, Tubb4b, Tubb5, Txn1,
Tyrobp, Ube2l6, Ubl3, Ubqln1, Ugdh, UGT1A6, Ugt2b15, Uqcrc2, Urah, Urod, Usp14, Usp5, Vdac2, Vdac3, Vkorc1, Vrk3, Xpo1, Xylb, Ywhah, Zwint

Down-regulated or lower (280):
Eef1b2 Gne Cpb2 Adra2b Tm4sf4 Gnmt Uqcrh Nupr1 Bach1 G6pc1 Pck1 Cyp7a1 Sparc Slc2a2 Dhtkd1 Prph Gckr Pah Tnf Hmgcr Mvd Dio1 Rpl10 Atp5mc3 Nsdhl
Srd5a1 Nit2 Ehhadh Cyp4f6 Fcna Serpina3c Decr1 Mtarc1 Acadvl Kynu Cxcl12 Hacl1 Nr0b2 Slc38a2 CES5 Hp Prodh2 Slc25a30 Hal Rida Bckdhb Rps6 Ctsf Hspa5 Mgst1
Cth Sult2a1 Rpl29 As3mt Sdhb Usp38 Acox1 Polg2 Abi1 Rcl1 Pccb Klf9 Lrp1 Igfbp3 F10 Crot Pigr Ang Fabp1 Slc27a2 Hmga2 Asgr1 Ssr3 Grhpr Reln
Serping1 Prdx4 Ier2 Rab11a Gc Ugp2 Fam162a C9 Masp2 Nipsnap1 Plg Pttg1ip Rps3a Macrod1 Acaa2 Mrps16 HSD3B Mfsd2a Herpud1 Baat Ndufb5 Lipc Slc7a9 Acaa1b Mgat4b
Retsat Nedd8 Hao2 Alb Mcee Rpl6 Slc37a4 Serpina11 Aldh3a2 Enpep P4hb Rnase4 Cmbl Map2k5 Proc Cops9 Pecr Itih3 Cyp2a2 Canx Rarres2 Depp1 Lcat C4bpa Serp1
Dpyd Ammecr1l Tst Avpr1a Serpina3n Klkb1 Vtn Cdc50a C3 Dusp2 Use1 Tat Atp5f1a Hsd17b2 Mgat3 Cyp2e1 Gsta3 Icam1 Tmed7 Slco2b1 Ppp1r3c Srsf5 Creld2 Amfr Fads2
Fbp1 Lamp2 Smim14 Nt5e Pc Pitpnb C4bpb Tbca Nrep Acly Rps17 Slc6a13 Iah1 Plpp3 Nudt4 Tmem176a Msrb1 Kmo Pxmp2 Abhd14b Papss2 Nlgn2 Fabp7 Inhbe Adora3
Rnls Tmem11 Mat1a Tsc22d1 Pts Rpl32 Lypla1 Acadm Lactb2 Snrnp25 Dpys Pdia4 Dmgdh Eif5 Serpina3m Isca2 Adtrp Sdc2 Csde1 Ssx2ip Fmo1 Apoa5 Manf Pkdcc Lamtor2
Sumo3 Mtor Stac3 Cd302 Cavin3 Slc10a1 Hsd17b10 Anapc11 Tsku Tmbim6 Atp6v1c1 Msmo1 Cela1 Hspb3 Bsg Ivd Lamp1 Cfi Slc38a3 Glod5 Dgat2 Pon1 Acadl Csad Tmem256
Slc66a2 Selenop Fetub Acsl4 Etfb Nrbp2 Sult1e1 Fgb Cideb Sar1b Glul Cdo1 Eci3 Scp2 SULT1C1 Aldh6a1 Adamts1 Cyp2c22 Azgp1 Pdia5 Dynlt3 Otc Amacr Gls2 Tmem150a
Pdia3 Cmpk1 Ppp4r3a Apoe Popdc2 Fth1 Apoa2 Pabir1 Akr1c14 Slc25a25 Fmo5 Hsd17b6 Serpind1 Oaf Banf1 Hhex Hadhb Slc25a20 Apcs Apoc1 Sds Gck Sult1a1 Plbd1 Acsl1
Nme3 Prodh1 Pemt Chpt1 Spp2
